Gene list: LJP006 BT20 24H-withaferin-a-3.33
Species: Homo sapiens
Database: Enrichr library LINCS L1000 Chem Pert
Set type: genes differentially expressed after treatment with a drug or compound
Resource: https://clue.io/

Up-regulated or higher (146):
ACSS3, AKAP8L, ALB, ARG1, ASNS, ASPN, ATF3, ATP1B1, AZGP1, BAG3, BCL2A1, BLNK, BTG2, BTG3, C5AR1, CCL20, CCN2, CD52, CD83, CD9, CDKN1A, CFB, CHI3L1, CHIC2, COL11A1,
COL5A2, CPE, CSRP2, CTBS, CXCL8, DDIT3, DLX2, DNAJB1, DNAJB9, DUSP1, DUSP2, EGR1, EGR3, EIF1, EIF5, ELL2, ELN, EMP1, F13A1, FABP5, FBXO11, FCER1G, FHL1, FOS, FOSB,
FOSL1, GADD45A, GADD45B, GALNT3, GATA2, GLRX, GLRX2, GLUL, GOLT1B, GPRASP1, HBB, HBEGF, HERPUD1, HGF, HMGCS1, HMOX1, HSPA6, ID2, IER3, IER5, IFI30, IFRD1, IFRD2, IGKV1-5, IL10RA,
IL6, ISG20, ITGA6, JMJD6, JUN, JUNB, JUND, KDM6B, KLF10, KLF2, KLF4, KLF9, KLHL21, KLRB1, LDLR, LYZ, MAFF, MAP1LC3B, MIR22HG, MS4A3, MT1E, MT1X, MXRA7, NDFIP1, NR4A1,
NR4A2, NR4A3, ODC1, PEG3, PHLDA1, PLAUR, PLBD1, PPBP, PPP1R15A, R3HDM4, RBP1, RBP4, RELB, RGS16, RHOB, ROBO1, RRAGD, S100P, SAT1, SC5D, SELENOP, SERPINA1, SERPINF1, SERPING1, SGK1,
SIK1, SLC16A2, SLCO4A1, STK38L, STXBP6, TF, TFPI, TGFB1, THBS4, TIMP3, TM7SF2, TRA2A, TSPAN13, TSPYL2, TUBB2A, TYROBP, VEGFA, XIST, ZC3H12A, ZFP36, ZNF331

Down-regulated or lower (82):
ADAM10, ADGRG6, AGTR1, AKR1C3, ARHGAP1, ARHGAP29, ARL6IP5, ASPM, AURKA, B4GALT5, BIRC5, BST2, CCNA2, CCNB2, CDC20, CDC25B, CDH3, CDK19, CENPA, CENPF, COG4, CPS1, CSE1L, DAG1, DAPK1,
DHCR24, DLGAP5, EFEMP1, ENO1, ERAP2, ERBB2, ERMP1, FGFR2, FOXM1, FXYD2, GAS1, GLDC, HMGB3, HOXC6, ICMT, KAZN, KIF20A, KPNA2, LAMA5, LAMB1, LAPTM4B, LBR, LGALS3BP, LOC100505650, LY6E,
LY75, LYPLA1, MGP, MLEC, MMP7, MTUS1, MYOF, NBN, NEK2, NNMT, NOTCH2, NR2F2, NUCKS1, NUDCD3, PBK, PHKB, PIK3C2B, PLAC8, PLK1, PRC1, PSMB8, PUF60, RARRES1, RPS4Y1, S100A7,
SLC16A3, TBL1XR1, TOP2A, TP53, TUSC3, VGLL1, XPO1
